Organism: Homo sapiens
Source: Harmonizome dataset LINCS L1000 CMAP Signatures of Differentially Expressed Genes for Small Molecules
Set type: small molecule perturbation
Association: gene-small molecule associations by differential expression of gene following small molecule perturbation
Measurement: gene expression by L1000 assay

Increased expression (80):
- ZBTB20 (zinc finger and BTB domain containing 20)
- LDHB (lactate dehydrogenase B)
- MTUS1 (microtubule associated scaffold protein 1)
- OGA (O-GlcNAcase)
- SNAP25 (synaptosome associated protein 25)
- RSRP1 (arginine and serine rich protein 1)
- CRYBG1 (crystallin beta-gamma domain containing 1)
- IGFBP7 (insulin like growth factor binding protein 7)
- SOX4 (SRY-box transcription factor 4)
- CBLB (Cbl proto-oncogene B)
- SQSTM1 (sequestosome 1)
- RARRES1 (retinoic acid receptor responder 1)
- YBX1 (Y-box binding protein 1)
- DDX3Y (DEAD-box helicase 3 Y-linked)
- APOD (apolipoprotein D)
- RB1CC1 (RB1 inducible coiled-coil 1)
- AZGP1 (alpha-2-glycoprotein 1, zinc-binding)
- APOLD1 (apolipoprotein L domain containing 1)
- ELK3 (ETS transcription factor ELK3)
- CSGALNACT1 (chondroitin sulfate N-acetylgalactosaminyltransferase 1)
- INPP4B (inositol polyphosphate-4-phosphatase type II B)
- TRAF3IP2 (TRAF3 interacting protein 2)
- FABP4 (fatty acid binding protein 4)
- GATA3 (GATA binding protein 3)
- NT5E (5'-nucleotidase ecto)
- PROM1 (prominin 1)
- PLCB1 (phospholipase C beta 1)
- IPO13 (importin 13)
- RPS4Y1 (ribosomal protein S4 Y-linked 1)
- HBP1 (HMG-box transcription factor 1)
- EFNA1 (ephrin A1)
- HMOX1 (heme oxygenase 1)
- CXCL12 (C-X-C motif chemokine ligand 12)
- BTG1 (BTG anti-proliferation factor 1)
- KCNK1 (potassium two pore domain channel subfamily K member 1)
- TGFBR2 (transforming growth factor beta receptor 2)
- OGT (O-linked N-acetylglucosamine (GlcNAc) transferase)
- YPEL5 (yippee like 5)
- STX7 (syntaxin 7)
- TMT1A (thiol methyltransferase 1A)
- SERINC1 (serine incorporator 1)
- ADD3 (adducin 3)
- PDE4B (phosphodiesterase 4B)
- KDM5D (lysine demethylase 5D)
- TFPI (tissue factor pathway inhibitor)
- HTR2B (5-hydroxytryptamine receptor 2B)
- TLE1 (TLE family member 1, transcriptional corepressor)
- LOX (lysyl oxidase)
- PAN2 (poly(A) specific ribonuclease subunit PAN2)
- TFAP2B (transcription factor AP-2 beta)
- PIK3IP1 (phosphoinositide-3-kinase interacting protein 1)
- SPARC (secreted protein acidic and cysteine rich)
- RNASE4 (ribonuclease A family member 4)
- ATP5MC2 (ATP synthase membrane subunit c locus 2)
- TMEM45A (transmembrane protein 45A)
- MEF2A (myocyte enhancer factor 2A)
- CBR3 (carbonyl reductase 3)
- EIF1AY (eukaryotic translation initiation factor 1A Y-linked)
- ASPH (aspartate beta-hydroxylase)
- PTN (pleiotrophin)
- NDRG1 (N-myc downstream regulated 1)
- VCAN (versican)
- TSC22D3 (TSC22 domain family member 3)
- PRKCH (protein kinase C eta)
- ETV1 (ETS variant transcription factor 1)
- DST (dystonin)
- CCN2 (cellular communication network factor 2)
- SPOCK1 (SPARC (osteonectin), cwcv and kazal like domains proteoglycan 1)
- BCR (BCR activator of RhoGEF and GTPase)
- SLC38A2 (solute carrier family 38 member 2)
- 1060P11.3
- SYNE2 (spectrin repeat containing nuclear envelope protein 2)
- GLIPR1 (GLI pathogenesis related 1)
- DEPP1 (DEPP autophagy regulator 1)
- IGF1R (insulin like growth factor 1 receptor)
- TBX3 (T-box transcription factor 3)
- CD24 (CD24 molecule)
- MGP (matrix Gla protein)
- CDKN1B (cyclin dependent kinase inhibitor 1B)
- SRPX (sushi repeat containing protein X-linked)

Decreased expression (51):
- THBD (thrombomodulin)
- JMJD6 (jumonji domain containing 6, arginine demethylase and lysine hydroxylase)
- CTSH (cathepsin H)
- COCH (cochlin)
- DNAJB1 (DnaJ heat shock protein family (Hsp40) member B1)
- CCND1 (cyclin D1)
- TIMM17A (translocase of inner mitochondrial membrane 17A)
- ATP1B1 (ATPase Na+/K+ transporting subunit beta 1)
- DEGS1 (delta 4-desaturase, sphingolipid 1)
- IGKV1-5 (immunoglobulin kappa variable 1-5)
- HMGCS1 (3-hydroxy-3-methylglutaryl-CoA synthase 1)
- NUP62 (nucleoporin 62)
- IGLV2-23 (immunoglobulin lambda variable 2-23)
- SPEN (spen family transcriptional repressor)
- ENC1 (ectodermal-neural cortex 1)
- MMP9 (matrix metallopeptidase 9)
- IGKV4-1 (immunoglobulin kappa variable 4-1)
- XIST (X inactive specific transcript)
- NPTX2 (neuronal pentraxin 2)
- SLPI (secretory leukocyte peptidase inhibitor)
- HSPH1 (heat shock protein family H (Hsp110) member 1)
- SPON1 (spondin 1)
- KPNA2 (karyopherin subunit alpha 2)
- G0S2 (G0/G1 switch 2)
- SFN (stratifin)
- SLC39A8 (solute carrier family 39 member 8)
- EREG (epiregulin)
- FASTKD5 (FASTK mitochondrial RNA regulator 5)
- TBX2 (T-box transcription factor 2)
- NSG1 (neuronal vesicle trafficking associated 1)
- ODC1 (ornithine decarboxylase 1)
- HSPA1A (heat shock protein family A (Hsp70) member 1A)
- NAT1 (N-acetyltransferase 1)
- TIMM8B (translocase of inner mitochondrial membrane 8 homolog B)
- QPRT (quinolinate phosphoribosyltransferase)
- IGHM (immunoglobulin heavy constant mu)
- TUBB6 (tubulin beta 6 class V)
- IGKC (immunoglobulin kappa constant)
- RRS1 (regulator of ribosome synthesis 1)
- TFRC (transferrin receptor)
- IMPA2 (inositol monophosphatase 2)
- TENT5A (terminal nucleotidyltransferase 5A)
- TIMP1 (TIMP metallopeptidase inhibitor 1)
- MYH10 (myosin heavy chain 10)
- EGR3 (early growth response 3)
- CDC25A (cell division cycle 25A)
- IGLJ3 (immunoglobulin lambda joining 3)
- S100A12 (S100 calcium binding protein A12)
- THBS1 (thrombospondin 1)
- SERPING1 (serpin family G member 1)
- CEACAM6 (CEA cell adhesion molecule 6)

Gene list: BRD-K94012289_OSI-027_MCF10A_3_h_3.33_um
